Set: BRD-A12409803_-666_VCAP_6.0_h_40.0_um
Species: Homo sapiens
Database: Harmonizome dataset LINCS L1000 CMAP Signatures of Differentially Expressed Genes for Small Molecules
Set type: small molecule perturbation
Association: gene-small molecule associations by differential expression of gene following small molecule perturbation
Measurement: gene expression by L1000 assay

Increased expression (36):
ARMCX1, ROBO1, RPL37A, SNAI2, TIPARP, PTPRN2, DDX17, LGMN, SLC5A6, SAT1, TBC1D5, CAST, GLUL, TMEM176B, GOLGA8H, SFRP4, CEBPD, S100A8, GLRX, PEG3, EIF1AY, RYBP, 1060P11.3, ANXA1, RHOBTB3,
FOXO3, PBX3, DDX3Y, SLC2A3, SERPINA3, EDEM1, CDO1, CD36, SOD2, AZGP1, CYP1B1

Decreased expression (24):
CXCL14, SLC27A2, SLC35F2, JADE2, CA12, RRS1, SFTPC, PRSS21, ABCC3, UQCRH, IGHM, IGL, CCL19, MYC, LOXL1, HOPX, TSPAN8, TRIB1, ADGRE5, IGFBP3, RAP1GAP, CEBPA, EPCAM, GDF15
